# CRCGN016_MCF10A.TP53.M_24H:B18

Organism: Homo sapiens
Source: Harmonizome dataset Carcinogenome Chemical Perturbation Carcinogenicity Signatures
Set type: small molecule perturbation
Association: gene-small molecule perturbation associations by differential expression of gene following small molecule perturbation
Measurement: gene expression by L1000 assay

ficz 0.33 um perturbation at 24 h in MCF10A.TP53.M (Carcinogenome)

Increased expression (64):
ADAM10, HYOU1, HDGFL3, NSMCE4A, ADIPOQ, LAP3, STK38, CNRIP1, TMEM35B, PPP1R1A, MARCHF2, AOC3, DHRS2, TOR1B, CREB3L4, PIGN, TRIP4, ADPGK, CTAG2, CADM1, SLC25A13, TPO, PPOX, NIT1, STBD1,
RFNG, INTS11, DNTT, ITGA7, TESK1, PARP12, KLRB1, OSTM1, RARRES2, CYBC1, LEP, UGP2, NOL3, PLIN1, PDLIM3, PARP8, CBR4, MINDY2, MAGEA4, LRFN3, PHC1, VPREB1, GPRC5C, MCAM, GMPR,
CHKB, ACP3, PEX14, PCMTD2, CHMP5, CFH, POLI, SEZ6L2, PCDHB11, CDK5RAP1, FAM117A, LAS1L, PRPSAP1, QRICH1

Decreased expression (66):
TIMM9, NT5DC2, ACTR10, AP5M1, RWDD1, CNIH1, RTRAF, CLTB, RNF167, BATF, CDC20, ARID4A, OXA1L, EIF1B, BAD, PSMG1, PSMA3, KIAA0586, MSMO1, NSA2, ALS2CL, PTOV1, EIF3E, SEC61A1, GABARAP,
CKAP5, NUDT18, SH3YL1, ABCF3, ASH1L, UQCRH, TNFRSF10B, RPS5, HEATR1, EIF3H, RPL36AL, PSMG2, BASP1, CDKN3, RHOG, JTB, TFCP2L1, SERP1, HOXB9, AFG3L2, RPL36, TP53, CARMIL1, ATP1A4, LYRM4,
U2AF2, RDH11, CTSD, THOC7, CD40LG, KCTD11, CCDC6, CD82, DKK1, TMED10, SEC31A, MRPL48, MST1R, TRIAP1, DEXI, RAB1B
